# Elimusertib hydrochloride_J82

Organism: Homo sapiens
Source: Harmonizome dataset Tahoe Therapeutics Tahoe 100M Perturbation Atlas
Set type: drug perturbation
Association: gene-drug perturbation associations by differential expression of gene following drug perturbation
Measurement: gene expression by RNA-seq

Elimusertib hydrochloride perturbation in J82 cell line (Tahoe Therapeutics)

Increased expression (100):
PLOD2, MYH9, FLNA, SERPINE1, GBE1, FTH1, PPP1R15A, HNRNPA1, HSP90AA1, SPTAN1, RNF213, STAT1, IGFBP5, L1CAM, LDHA, ATXN1, DST, FLNB, CANX, SLIT2, CRIM1, TLE4, AKAP12, PARP14, NCOR2,
CEP250, SEPTIN9, KRT18, RIGI, INTS6, HIVEP2, COL5A1, EIF4G1, PLSCR1, PLEC, SPTBN1, SMAD3, NFE2L1, HSP90AB1, APLP2, STC2, VEGFA, ACTN4, EIF2AK2, OAS3, CALD1, OAS2, ZNFX1, MX1, HSPA8,
MSN, TPM3, VCL, ASPH, IFI44L, DTX3L, MAP1B, NAV2, SP100, FAM219A, PKM, HNRNPA2B1, FAM107B, DYNC1H1, GALNT18, TIMP2, MYO1E, MBNL2, EZR, ZSWIM6, OPTN, TENM3, APP, RHOA, AGAP1,
SAMD9, DIO2, RND3, COL3A1, TUFT1, HLA-E, PARP9, DNAJA1, IGF1R, PRUNE2, EEF2, EEF1G, SQSTM1, LASP1, GYS1, ANO6, PFKFB3, CLIC4, OS9, HUWE1, HDAC9, PDLIM5, LPP, EPSTI1, ASAP1

Decreased expression (100):
HLA-B, FTL, GAPDH, NALF1, MT2A, UGCG, CD44, MT1X, HSPA5, ATP13A3, NAMPT, RPL35A, DEK, GOLGA4, UBA6, ARFGEF2, TPT1, ABI3BP, ARF4, TMSB10, RPS6, FN1, B2M, PTMA, CXCL8,
MARCKS, ZFP36L1, RBM39, RPLP2, B4GALT5, GLIS3, PFN1, NOP58, DLG1, MARCHF6, ANKRD10, HSP90B1, HMGB1, PDIA3, PHACTR1, S100A10, KPNB1, EXT1, NIPBL, ADM, RPL12, ZNF292, NPEPPS, USP3, CUL4B,
UFM1, MAP4K5, RICTOR, PLCB4, STAU1, NUP58, RLF, IER3, SLC25A36, TOP2A, ITGB1, DCBLD2, HIF1A, ANKRD28, CTSD, TMEM41B, RPS8, ITCH, NAP1L4, MPZL1, PIK3C2A, ZFR, ELL2, RBM25, NUCKS1,
TFG, LMAN1, BASP1, SMURF2, PTPN12, SRP54, RPS24, COPB1, CBFA2T2, RPS21, RNF168, WSB1, THOC2, GNAS, KHDRBS1, RPL34, RBPJ, LCORL, FOSL1, VDAC1, WDR45B, RTN4, PDS5B, RPLP1, ZMYM2
